Organism: Homo sapiens
Source: Enrichr library Drug Perturbations from GEO
Set type: genes differentially expressed after treatment with a drug or compound
Resource: http://www.ncbi.nlm.nih.gov/geo/

Up-regulated or higher (134):
ADM, AHCY, ANG, ASPSCR1, ATF3, ATF4, ATP5F1E, ATP5MC2, AURKA, BAG3, BIRC5, CARS1, CDC20, CEBPB, CEBPG, CFL1, CKS2, DDX18, DHRS2, DLC1, DLK1, DNAJB1, DUSP1, EGR1, EIF1,
EIF2S2, EIF3G, EIF4EBP1, ELOB, ETFB, FOS, GADD45B, GARS1, H1-10, H4C3, HAMP, HMOX1, HSP90AA1, HSPA1B, HSPA1L, HSPA6, HSPB1, HSPD1, HSPE1, HSPH1, IER2, IER3, IGF2, IMPDH2, JUND,
MAFF, MCM2, MCM5, MIF, MRPL23, MSX1, MT1H, MT1X, MT2A, NDUFC1, NDUFS5, NFKBIA, NME1-NME2, NME4, NOP53, NXT1, OSGIN1, POLR1D, PPP1R15A, PTOV1, PTTG1, RAE1, RHOB, RPL10A, RPL11,
RPL12, RPL13, RPL13A, RPL14, RPL18AP3, RPL19, RPL21, RPL22, RPL23A, RPL27, RPL27A, RPL28, RPL30, RPL32, RPL34, RPL35, RPL36, RPL36A, RPL37A, RPL39, RPL41, RPL7A, RPLP1, RPLP2, RPS10,
RPS13, RPS15, RPS15A, RPS17, RPS18, RPS19, RPS21, RPS23, RPS24, RPS27, RPS28, RPS29, RPS3, RPS4X, RPS5, RPS9, RSRC2, SERPINH1, SNRPA, SNRPD2, SRRM2, SUB1, TNFAIP3, TPI1, TRIB3,
TRIM28, TUBB, TUBB3, TUBB4B, TXNRD1, TYMS, UBB, UBE2C, UQCR10

Down-regulated or lower (466):
A2M AARS1 ABCB1 ABHD14A ACAT1 ACLY ACOT2 ACOX1 ACP1 ACTB ACTR2 ACTR3 ADH6 AFP AGT AHSG AK2 AK4 AKR1A1 AKR1B1 AKR1B10 AKR1C1 AKR1C2 AKR1C3 ALDH18A1
ALDH1A1 ALDH2 ALDOA AMBP ANXA4 ANXA7 AP2M1 APOA1 APOA2 APOB APOC3 APOE APOH APOM ARF4 ARPC5 ATIC ATP1A1 ATP1B1 ATP1B3 ATP2A2 ATP5F1A ATP5F1B ATP5MC3 ATP5MJ
ATP5PO ATP6V0E1 ATP6V1A ATRAID ATXN10 AZGP1 BIRC2 BNIP3 BNIP3L BSG C3 C4A C4BPA C4BPB CALM2 CANX CAT CCL20 CCNC CCNG1 CCT2 CCT7 CD164 CD46 CD59
CD63 CERS2 CFB CFI CHCHD2 CHPT1 CIDEB CIRBP CLIC1 CLTC CLU CNBP CNIH1 CNPY2 COMT COPB1 COPB2 COPS8 CORO1C COX6A1 CRYAA CRYZ CST3 CSTB CTSB
CYB5A CYCS CYP1A1 CYP3A7 DAD1 DAG1 DCXR DDAH1 DDOST DDX1 DDX17 DDX3X DHCR24 DHCR7 DNAJB9 DPP4 DPYSL2 DSG2 DSP DSTN DUSP9 DYNLL1 EBP ECH1 ECI2
EEF1A1 EEF1B2 EEF2 EFNA1 EIF2S3 EIF3CL EIF3E EIF4A1 EIF4A2 EIF4G2 ELOVL5 ELP1 EML4 ENO1 EPAS1 EPCAM EPHX1 ERG28 ERLIN1 ETF1 ETFA ETNPPL F2 F5 FABP1
FBXO2 FDFT1 FDPS FGA FGB FGG FKBP1A FTH1 FUS FXYD2 GAPDH GC GCSHP5 GDI2 GFPT1 GGCX GGH GHITM GLG1 GLO1 GLUL GMPR2 GNB1 GNG5 GPC3
GPX1 GPX2 GPX3 GSN GSPT1 GSTA1 GSTO1 GTF3A H3-3B H3P6 HADHA HADHB HEBP1 HIF1A HLA-A HLA-B HLA-C HLA-G HLF HMGCR HMGCS1 HNRNPA1 HNRNPAB HNRNPK HNRNPM
HNRNPR HSBP1 HSD17B12 HSD17B2 HSD17B4 HSP90B1 HSPA8 HSPA9 HYAL1 HYOU1 IARS1 ID1 IDH1 IDI1 IGFBP1 IL17RB ITIH2 ITIH3 ITM2B JTB KARS1 KDELR2 KRT18 KRT8 LAMP1
LAP3 LAPTM4A LDHA LIPA LITAF LSS MAN1A1 MANF MAPK6 MAPRE1 MATR3 MDH1 MGAT2 MMD MORF4L1 MPC1 MRPL3 MRPS35 MSMO1 MSRB1 MTCH1 MTCH2 MYC MYL12B MYL6
NARS1 NDRG1 NEU1 NFE2L2 NIPSNAP1 NOMO2 NONO NPC1 NPC2 NPM1 NPTN NQO1 NR0B2 NUCKS1 NUCLEOLIN NUDT4 NUTF2 OAT OAZ1 ORM1 P4HB PABPC1 PABPC3 PAH PAICS
PAPSS1 PARK7 PCBP1 PCNP PDHB PDIA3 PDIA4 PDIA6 PEBP1 PGAM1 PGC PGD PGK1 PGRMC1 PHYH PKM PLOD2 POLR2B PPA1 PPIA PPIB PPP1CA PPP1CC PRDX1 PRDX3
PRDX4 PRDX6 PRKAR1A PRMT1 PRMT5 PRPSAP1 PSAP PSAT1 PSMA1 PSMA5 PSMB1 PSMB4 PSMB5 PSME2 PTGES3 PTP4A2 PTPRK PTTG1IP PUM1 RAB17 RAB1A RAB6A RAC1 RACK1 RAD23B
RAN RARRES2 RBBP7 RBP4 RELN RHOA RNASE4 RPL15 RPL17 RPL18 RPL23 RPL24 RPL36AL RPL37 RPL4 RPL5 RPL6 RPL7 RPL9 RPLP0 RPN2 RPS14 RPS26 RPS27A RPS6
RPS6KA3 RPS7 RPS8 RRAGA RTN4 SAA4 SAP18 SARAF SC5D SCAND1 SCD SCP2 SDCBP SDF2L1 SEC13 SEC61A1 SEC61B SEL1L SELENOP SELENOT SEPHS2 SEPTIN2 SEPTIN7 SERINC3 SERP1
SERPINA1 SERPINA3 SERPINA5 SERPINA6 SERPINA7 SERPINC1 SERPIND1 SERPINE1 SERPINF1 SET SF3B1 SKP1 SLC16A3 SLC20A1 SLC25A3 SLC25A5 SLC2A1 SLC35B1 SLC38A2 SLC5A3 SNHG32 SNRPN SNX5 SOX9 SPINK1
SQLE SRP54 SRPRB SSR1 SSR2 SSR4 ST6GAL1 STARD7 STAU1 STK24 STRAP SULT1A4 TACC1 TARDBP TCEA1 TF TFPI TFR2 TFRC TGFBR2 TIMM17A TIMP3 TM4SF5 TM7SF2 TM9SF1
TM9SF2 TMBIM1 TMBIM6 TMED10 TMED2 TMED9 TMEM50B TMEM59 TMX1 TNS3 TOMM20 TPT1 TRAM1 TSPAN3 TSPAN6 TST TTR UBE2D3 UCHL3 UGDH UGP2 UQCRFS1 USO1 VAMP3 VAMP8
VAPA VCP VDAC1 VIL1 VTN WARS1 XPOT XRCC5 XRCC6 YBX1 YWHAQ YWHAZ ZFP36L2 ZFR ZMPSTE24 ZNF207

Set: ANTIMONY 5354495 human GSE6907 sample 3532
Study: GSE6907
